clozapine-5226
Homo sapiens, Harmonizome dataset CMAP Signatures of Differentially Expressed Genes for Small Molecules

Set type: small molecule perturbation
Association: gene-small molecule associations by differential expression of gene following small molecule perturbation
Measurement: gene expression by microarray

Increased expression (100):
ACRV1, ACTA1, ADAM22, ADAP2, ANK2, APP, ASPH, CASKIN2, CCPG1, CD52, CD6, CD83, CDH8, CDHR2, CDON, CFAP410, CFAP69, CHRNB2, CLCN7, CYP1B1, DOK4, DRD1, DRD2, DSC3, EFNB3,
EPHA3, FLJ21369, FSCN1, FUT6, GFI1, GNPTAB, GRIK5, HCAR3, HOXA10, HPGD, IFIT1, IGLJ3, IL12RB1, IRF9, ITGA3, ITGA8, ITGAL, KALRN, KCNJ1, KCNS1, KIR2DL5A, LEPR, LIN7A, LMF2, MAN1A2,
MDM2, MICAL1, MIOS, MMRN2, MNMIP1, MSL3, NDOR1, NFKBIB, NFKBIL1, NME5, NTF3, ODAD2, OXCT2, PAK4, PBX2, PCDHA5, PDAP1, PDPR, PIP5K1A, PKD1L1-AS1, PPP3R1, PRKCE, PTGDS, RASGRP2, RBM26,
RERE, RPS3A, RUNX1, RUSC2, S100A7, SDC3, SFRP4, SGK2, SLC1A4, SLC35A2, SOCS3, SPTLC3, SRGAP3, SSX1, SULT4A1, TAF9B, TASL, TFEB, TIGD6, TMLHE, TRAK1, TRPC1, USP2, ZNF37BP, ZSCAN18

Decreased expression (96):
ARHGDIB ARHGDIG ARSB BRINP2 C1orf105 C1orf35 CAMK4 CCZ1B CEP85 CGA CHKB CIAO3 CLDN15 CMKLR2 COX6A2 CPSF7 CRYBB2P1 CTDP1 CUL9 CYP26A1 DCAF13 EEF2KMT EHMT1 ELOVL4 FLCN
FMO4 FSTL3 GABRB2 GCHFR GPR19 GSTT4 GUSBP3 H2AC13 H2AC18 H2BC17 HDAC4 HOXA4 IFT54 IGFLR1 INPP1 KANSL1L KDM5C LOC202181 LRRC37A3 LY6D LZTS3 MAP3K20 MAPKBP1 MAST3 MICOS10P1
MMP3 MRPL41 MTA2 NIPAL2 NR1H3 NRSN2 NXPH4 PCDHA6 PCDHB3 PCDHGB5 PHACTR4 PLEKHA2 PLEKHA6 PTPRE QSER1 R3HCC1L RAB36 RAD54L2 RIBC2 RIN1 RNF2 RNF43 SECTM1 SLC12A9 SLC16A10
SLC16A6 SLC46A3 SNAPC2 SP1 STON1 STRA6 SYTL2 TAB1 TARP TMEM212 TMEM45A TRIM36 VPS11 WDR91 WFDC2 YIF1B ZBTB39 ZNF34 ZNF446 ZNF750 ZNF767P
